Set: CPC005 A375 6H-ala-ala-phe-cmk-10.0
Species: Homo sapiens
Database: Enrichr library LINCS L1000 Chem Pert
Set type: genes differentially expressed after treatment with a drug or compound
Resource: https://clue.io/

Up-regulated or higher (70):
- AASS (aminoadipate-semialdehyde synthase)
- ABCA1 (ATP binding cassette subfamily A member 1)
- ABR (ABR activator of RhoGEF and GTPase)
- ACO2 (aconitase 2)
- ACTL7A (actin like 7A)
- AGO2 (argonaute RISC catalytic component 2)
- AHCYL2 (adenosylhomocysteinase like 2)
- ALDOB (aldolase, fructose-bisphosphate B)
- ALOX5AP (arachidonate 5-lipoxygenase activating protein)
- AMT (aminomethyltransferase)
- AMZ2 (archaelysin family metallopeptidase 2)
- ARHGAP12 (Rho GTPase activating protein 12)
- ARHGEF18 (Rho/Rac guanine nucleotide exchange factor 18)
- ARID4B (AT-rich interaction domain 4B)
- BRD3OS (BRD3 opposite strand)
- CASP1 (caspase 1)
- CCL5 (C-C motif chemokine ligand 5)
- CDHR1 (cadherin related family member 1)
- CEP97 (centrosomal protein 97)
- COIL (coilin)
- DDX31 (DEAD-box helicase 31)
- DICER1 (dicer 1, ribonuclease III)
- DTL (denticleless E3 ubiquitin protein ligase adapter)
- DVL1 (dishevelled segment polarity protein 1)
- EHMT1 (euchromatic histone lysine methyltransferase 1)
- ELAC2 (elaC ribonuclease Z 2)
- ELOVL2 (ELOVL fatty acid elongase 2)
- ERLIN1 (ER lipid raft associated 1)
- EXOSC4 (exosome component 4)
- FOXC2 (forkhead box C2)
- FSD1 (fibronectin type III and SPRY domain containing 1)
- FUBP1 (far upstream element binding protein 1)
- GMFB (glia maturation factor beta)
- HCK (HCK proto-oncogene, Src family tyrosine kinase)
- HSP90B1 (heat shock protein 90 beta family member 1)
- HSPH1 (heat shock protein family H (Hsp110) member 1)
- HUNK (hormonally up-regulated Neu-associated kinase)
- HUS1 (HUS1 checkpoint clamp component)
- IFT81 (intraflagellar transport 81)
- IGFBP1 (insulin like growth factor binding protein 1)
- IGHM (immunoglobulin heavy constant mu)
- IL16 (interleukin 16)
- IL27RA (interleukin 27 receptor subunit alpha)
- INVS (inversin)
- ITGB1BP1 (integrin subunit beta 1 binding protein 1)
- ITPR1 (inositol 1,4,5-trisphosphate receptor type 1)
- JAG2 (jagged canonical Notch ligand 2)
- KANSL1L (KAT8 regulatory NSL complex subunit 1 like)
- KLHL20 (kelch like family member 20)
- MAPRE3 (microtubule associated protein RP/EB family member 3)
- MELK (maternal embryonic leucine zipper kinase)
- NR0B1 (nuclear receptor subfamily 0 group B member 1)
- NR0B2 (nuclear receptor subfamily 0 group B member 2)
- PTK2B (protein tyrosine kinase 2 beta)
- RELB (RELB proto-oncogene, NF-kB subunit)
- RNF34 (ring finger protein 34)
- SMC1A (structural maintenance of chromosomes 1A)
- SYNGR3 (synaptogyrin 3)
- TAFAZZIN (tafazzin, phospholipid-lysophospholipid transacylase)
- TALDO1 (transaldolase 1)
- TANC2 (tetratricopeptide repeat, ankyrin repeat and coiled-coil containing 2)
- TBC1D1 (TBC1 domain family member 1)
- TJAP1 (tight junction associated protein 1)
- TMEM258 (transmembrane protein 258)
- TXNRD1 (thioredoxin reductase 1)
- UTP25 (UTP25 small subunit processome component)
- VCL (vinculin)
- VIPAS39 (VPS33B interacting protein, apical-basolateral polarity regulator, spe-39 homolog)
- WASHC3 (WASH complex subunit 3)
- YME1L1 (YME1 like 1 ATPase)

Down-regulated or lower (36):
ADGRB1, ADK, AKT1, AOX1, AP1M2, APMAP, ARHGAP11A, ATP2B1, ATXN7L1, BABAM2, BAHCC1, BAHD1, BAIAP3, BCAT1, CACNB1, CAPNS1, CAPRIN2, CDC14B, CDKN2D, DYRK1B, EGFR, ENPP1, FERMT2, GABRR2, GCAT,
GORASP2, HLA-DRA, HSD17B12, IGF2R, LINC01565, NPRL2, NRAS, PLA2G15, RBM6, TMEM230, ZNHIT2
